# azlocillin

Organism: Homo sapiens
Source: DSigDB
Evidence: expression signature from Connectivity Map microarrays

Up in HL60 cells (2):
POLH, PTGER3
